Genes Changed In Pons Of ATXN3-KI HET Mice GSE117605
Mus musculus, Enrichr library HDSigDB Mouse 2021

Study: GSE117605
Set type: gene signatures collected for Huntington's disease research
Resource: https://www.hdinhd.org/

Genes (1368):
Cetn2 Gabbr2 Emx1 Ubald1 Ppp1r3e Ccer2 Nup43 Crat Spta1 Pdzd9 Syn3 Helz Hspb1 Frem3 Alg11 Mast4 Fn1 Atp10a Naa38 Lpp Ptchd4 E2f2 Ylpm1 Prdm9 Icam2
Nup214 Hpgd Kcnh5 Dctpp1 Angpt1 Nudt21 Cep112 Slc19a3 Pttg1 Sec11c Sp2 Gnai1 Il15ra Kansl1l Tra2a Ndufaf6 Agpat2 Trpv3 Pou3f2 Cdkn1b Rpl19 Cdkal1 Pibf1 Srgap1 Parp2
Phf6 Pla2g5 Gng3 Psma2 Npat Ankib1 Dmrt3 Erbin Tbc1d8 Hlx Gpc6 Idi2l Hs3st3a1 Pde6a Pms1 Micall2 Tmem74 Htr5a Csnk2a2ip Dcdc2c Cntnap2 Lsm1 Ncam1 Golm2 Dok1
Lrrc58 Col8a2 Wnt10b Il20rb Sema5a Wfikkn1 Rreb1 Coch Trpm6 Hypk Gprin3 Cox7c Thoc7 Polr2c Angptl3 Ssh2 Krt7 Lrrc43 Dynlrb1 Irak1bp1 Raph1 Sox21 Nsg2 Nfatc3 Ncoa1
Xpnpep2 Frat1 Foxd1 Ptprb Glis3 Cox6a1 Cntn5 Cavin4 G6pc3 Appl2 Ly9 C5ar1 Pcbp3 Selenov Cfap126 Cd93 Zfp2 Apc Tet1 Alg3 Tns3 Adgrl3 Zfand5 Aqp11 Fam135a
Nr4a1 Adipor2 Foxc1 Kmt2e Npy Sfrp5 Magi2 Pik3r5 Shroom4 Esrra Trim40 Tanc2 Bicd1 Atp13a5 Dzip1 Mmachc Cdk2ap2 Pp2d1 Spdya Fat2 Prkar1a Mms22l Selenof Igf2bp3 Scml2
Cmtm5 Irak3 Maob Akap10 Cyyr1 Gin1 Ss18l2 Arpp21 Eif4a2 Whamm Emcn Trex1 Grk1 Gabra6 Cops9 Cfp Rara Crb2 H2ac20 Cbl Ubc Itga1 Pcdhb22 Card19 Zfhx3
Lst1 Ptprm Zfhx4 Rasgef1b Rnf180 Lrriq1 Gins2 Ascc3 Shprh Mlip Fgd4 Ralgapa1 Dr1 Gpx3 Fgf10 Ncoa6 Slurp1 Fam193a Ccdc28b Ostc Erfe Fxyd2 Ndufab1 Lin54 Gnaz
Il18 Ptchd1 Fstl4 Mrpl54 Peak1 Pcdhga10 Hhex Catsperz Cd180 Asxl2 Foxn3 Herpud2 Idua Taok1 Gstp1 Scn8a Ndst4 Rpl28 Klf6 Ifitm2 Acss3 Cript Wfdc1 Nf1 Arid5b
Zmym2 Man1b1 Oip5 Ankrd34b Psmg4 Tlcd3a Itpripl1 Ngb Gabrg3 Lgr5 Kcns2 Dclre1c Ccdc169 Atg10 Lrtm1 Slc26a1 Spef1 Cpeb4 Creb3l1 Otos Apex2 Neb Pla2r1 Pabpc5 Zc3h6
Pde5a Fdx2 Hes7 Klf3 Maml2 Prdm5 Cntrl Mbd5 Nfat5 Elf2 Syt10 Pcdha6 Usf3 Prpf40a Ndnf H2bc21 Exoc6 Ndufv3 Capzb Efna2 Cystm1 Slc8a1 Lrrc7 Runx2 Col18a1
Ppp3r2 Slc5a12 H2ac19 Taf9 Exoc4 Ttn Stx19 Abhd14a Nipbl Nkain3 Dlx3 Plagl1 Mbnl1 Barhl2 Nav1 Sass6 Idh3g Adamts6 Ceacam2 Onecut2 Exo1 Pip4k2c Rad50 Il12a Gpr4
Depdc1b Tubgcp2 Ypel3 Tmprss4 Tspan18 Foxf2 Hmgcs1 Tmem108 Pax8 Polr2a Mdga2 Cyth4 Pwwp2a Ccdc18 Mrps24 Ramp2 Qtrt2 Esyt2 Ptprd Pnpla2 Tlcd2 Rif1 Mmrn2 Smap1 Nmur2
Zbtb6 Scg5 Xkr6 Pcdh9 Ccnd3 Cartpt mt-Nd2 Itpr1 Ddi1 Atp11c Fyb2 Trappc3 Mrps15 Ly6g6e Ep400 Ccdc74a Mageb16 Mrpl30 Sned1 Cdk12 Fth1 Fbxo4 Higd1b Cenpu Lrba
Rpa1 Atf2 Ebf1 Fam178b Trim59 Mmp13 Atat1 Slc38a6 Cmya5 Plpp3 Acer2 Fam186a Papolb Angpt4 Hoxb5 Smtn Cenpf Zmat2 Chchd10 Slc26a3 Serpinb11 Cst3 Smoc1 Fbxl16 Ephx4
Igfbp7 Mat2a Shq1 Rtl1 Il18bp Spata7 Myl9 Tead4 Ezhip Zbed3 Cpa6 Socs7 Pacc1 Tns2 Shank1 Nrk Lix1l Gpr151 Pemt Proser1 Klf4 Unc5c Nav2 Vcan Nup98
Enpp2 Smc3 Spata9 Dctd Bloc1s1 Plp1 Vax2 Ift70a2 Tek Palmd Tbc1d19 Lgals9 Nfix Dgkh Rprd2 Vsig8 Orc6 Nptx1 Arl10 Prr15l Creb5 Hcfc1r1 Ppp1r3b Cxcr2 Rgs5
Ppp1r17 Ric8b Ncf4 Gnas Tox Nrxn1 Med26 Bcl2l14 Slain1 Spata31f3 Arhgap6 Dcxr Lyrm1 Tox2 Ifitm10 Ccl11 Ush2a Cyb5d1 Atad2b Egr1 Runx1t1 Ppargc1b Dmrtb1 Tg Cdr1
Cdca2 Leo1 Rtca Mylk4 Stap2 Gdf10 Sh3rf3 Oprm1 Pard3b Kcna2 Sec24b Klhl10 Brwd3 Nbea Caps2 Ranbp9 Wdr44 Helb Ttc9b Coro1b Ankhd1 Tbck Fmn1 Zfr Sft2d2
Arid1a Fzd3 Ppp1r1a Ptrhd1 Svep1 Rpl27 Lsm5 Septin2 Ntsr2 Fam221b Lrch3 Etaa1 Hoxb7 Gypa Wasl Cd72 Tirap Cnot3 Lsm2 Rbp1 Ankrd34c Basp1 Lmo2 Bmp7 Pcdhga7
Rtl8a Camk2n2 Rims2 Knl1 Fut9 Lrrc75a Dcst1 Abi3bp C1ql1 Hsd17b2 Enc1 Rbis Stk10 Tbx6 Rras Itga10 Ptk2b Kmt2a Tacr1 Epha6 Ppargc1a Zfp14 Sag Rasa2 Srsf5
Pcdhb17 Gsta13 Tomm6 R3hdm1 F2rl2 Pcbd2 Acd Dst Nefh Rgs19 Zbtb20 Kcnb2 Acta2 Btbd16 Dexi Wbp1 Gucy1a2 Ltbp1 Ltbp2 Vps13c Tmem160 Jmjd1c Map3k8 Aff2 Syne2
Hoxc5 Sh2d3c Cr2 Ankrd29 Ttc21a Trim6 mt-Nd6 Calm1 Csmd3 Nudt3 Wipf3 Lctl Epb41l5 Prickle4 Acot13 Naalad2 Iqck Mpig6b Ncor1 Ndufaf4 Lsm7 Tiparp Nfkbia Pogz Bloc1s4
Carmil1 Plec Tcp11l1 Lrrc39 Klc3 Mtx1 Srm Arfgef3 Tshz2 Pitpnb Fbn2 Xrcc3 Elob Kmt5a Rdh5 Cnot4 Rps27l Hipk2 Atn1 Pcdh11x Foxo4 Ntm Ino80d Cd68 Grik2
Foxp1 Tmem35b Ltf Zkscan1 Cep295nl Alas2 Nab1 Hdac9 Lnpep Atxn2 Esrp1 Tspear Hes3 Gchfr Rpl18a Chn2 Agbl1 Tmem60 Fancm Gab3 Epyc Trpc6 Id1 Selenom Cfap77
Kcng1 mt-Nd5 Cacna1f Onecut3 Epas1 Cpox Cltc Phykpl Mpc2 Zgrf1 Ybx3 Tyms Hacd1 Map3k7cl Slc27a6 Plekha5 Hmgb1 Osmr Sack1d Qser1 Chdh Epx Lef1 Evi2 Hspd1
Ebna1bp2 Cherp Uqcr10 Hs6st3 Aoc3 Hecw1 Tagln2 Sh3bgrl3 Npas2 Elavl4 Sap30l Pde6h Gcnt7 Dynll1 Caap1 Cnksr2 Serpina10 Fam186b Crebbp Itgbl1 Minar1 Zfp957 Abcc2 Vps13b Tmem150a
Krtcap2 Cramp1 Bmp2k Eola1 Camk4 Usp2 Nostrin Gal Triobp Xpa Arg2 Cd33 Rp9 Mapk6 Bnc2 Txlng Cbln3 Ccnb1 Fkbp9 Abcc9 Lrch4 Nedd9 Cep295 Slc29a3 Fat4
Rab4a Cpeb2 Adora2a Kcnip3 Mamld1 Cat Nrg1 Axin2 Trmt1l Ccdc15 Ccser1 Ankef1 Apbb2 Timm8b Ethe1 Fam228b Rps20 Hcn1 Tfap2a Rab5a Exph5 Chic1 Sox18 Dpysl2 Srpx
Ndufc1 Cep72 Rorb Mylk Pcdhb7 Cfap69 Mrtfb Mpp4 Chd7 Foxq1 Ctnna3 Il36g Unc80 Ift43 Lrrc17 Cenpe Sec24a Ccnk Far2 Shc3 Cck Igflr1 Tenm4 Gltp Hmx2
Stard6 Sstr1 Bmpr2 Galnt10 Nufip2 Mucl3 Rfx7 Glis1 Rad54l Zwint Trim72 Erc1 Trpc5 Mga Gp1bb Nasp Vezf1 Nrxn3 Pde3a Pcdhga6 Corin Dcp1a Nxpe2 Dmd Egr3
Snrpe Pld6 Rbm38 Gng5 Morn2 Prob1 Slc17a7 Sp100 Lamtor3 Mfsd11 Rpl30 Arhgef18 Ring1 Tex15 Arhgap21 Ndst2 Setd2 Dennd1b Slc35f4 Qrich1 Zmat1 Blm Gabrr2 Adgrf5 Cfap300
Rgs14 Zcrb1 Gcm1 Zscan10 Cyp24a1 Egr2 Scmh1 Dnah11 Icam5 Nfkbid Atp8a2 Pcf11 Tktl2 Fer Hmcn1 Kmt2c Calb1 Nfia Eri1 Tal2 Vps37a Rasl11a Gnat1 Pyy Grn
Ptges3l Hoxb4 Grpr Dld Uqcrq Myo16 Cyb5r2 Cryab Kcnh7 Aprt Ano3 Elof1 Vstm4 Prima1 Slamf7 Bst2 Brca2 Ndufs7 Nsmce4a Hmgcl Kif24 Nbeal1 Bambi Nexn Csmd2
Mfap3 Ly96 Cep20 Bmi1 Fxyd5 Cdk6 Cenpx Hspb7 Xkr4 Irs1 Ptpn22 Mcc S100a6 Mettl27 Bri3 Rpgrip1 Bex1 Hivep3 Atg12 Tdrd9 Ccdc183 Hspb6 Ppie Ptgfrn Srcap
Osgepl1 Gpr139 Abra Wdcp Marchf11 Pax2 Ncaph Akap5 Cep162 Ankdd1b Scand1 Ier5l Rtp3 Caskin2 Ash1l Cpa4 Ntsr1 Ocstamp Phf14 Efcab5 R3hdm2 Rrbp1 Sh2b3 Slitrk3 Moap1
Zfp37 Arhgef33 Ajap1 Gpr82 Myh11 Rpl4 Gigyf2 F8 Prkdc Ptprq Cd28 Cenpv Syne1 Ace Gpd1 Alkbh6 Zbed6 Paip2 Vat1 Fgf23 Pf4 Card11 Tmem258 Pde6g Tceal1
Iscu Tgfa Myocd Lrp1b Dll4 Fbrsl1 Sox12 Dhtkd1 Vgf Pcp2 Neurod2 Mtfr2 Cdkl5 Dynll2 Rpusd1 Stag1 Lcor Acadm Adgre5 Cldn8 Cfb Gatad2b Kin Lin28a Lrrc19
Rere Rtn4r Erc2 Iqsec1 Dnajc24 Rpp40 Pom121 Sema6a Sfr1 Ndufs8 Entr1 Hoxa5 Zdhhc21 Ncapg Srgn Klf2 Dmxl2 Etv5 Cep85l Vegfb Cdca4 Lysmd2 Ktn1 Ercc1 Rhpn2
Gfy Zxdc Wdr89 Wnk1 Filip1l Ndst3 Camta1 Polr2d Stk32a Atrx Has2 mt-Co2 Neurod1 Ccdc66 Iqcj Strn3 Arglu1 Ykt6 Dhdh Cdh3 Uimc1 Npas4 Gpr63 Mettl23 Gpr171
Smarca1 Duoxa1 Hif3a Fhl2 Dcbld2 Vkorc1 Rgs1 Atr Marchf4 Ovol1 Spry2 Robo4 Prdm8 Kif15 Pds5a P4ha3 U2af2 Cfap47 Cep290 Eva1b Rpl21 Slc13a5 Pmp22 Pln Gps2
Lingo2 Spaca6 Kcnj16 Tasl Prelid1 Gpr183 Naga Epb41l4b Hsd3b9 Upf2 Zic5 Zgpat Crtam Fam135b Tram2 Htr2b Anxa11 Pclaf Lxn Prxl2a Alms1 Ccdc59 Cald1 Paip1 Slc45a3
Unc13d Lbhd1 Cox6c Ube2e1 Nckap5 Sox7 Lca5l Nr4a2 Hif1a Bptf Lactbl1 Cfap46 Olig2 Cbr1 Arid2 Elp3 Aste1 Fgfr4 Dpf1 Il2 Tm6sf2 Apoc1 Efna1 Dgka Akap9
Pik3ap1 Resf1 Bmyc Cox8a Rpl14 Tmem150b Septin1 Mest Wwtr1 Grap Zbtb8b Tet2 Scn2b Fam120c Rbm4 Ddt Tex47 Pcnt Rel Pcdhgb1 Ncor2 Rpl10-ps3 Cbll1 Rev3l Zdhhc22
Sebox Baz1a Bcl2l15 Muc6 Eng Ido2 Akirin2 Hnf1b Adamts12 Nfkbib Nlgn1 Myh7 Dcdc2b Mettl21c Erbb4 Plcb4 Tsr3 Themis Dalrd3 Smpx Mrps2 Satb2 Spint2 Trpm1 Elk4
Slc13a1 Inka1 Pcdhb16 Clock Klf5 Mcmbp Lamp2 Ep300 Usp50 Pdap1 Mmaa Nrg3 Gpr88 Hrct1 mt-Cytb Dtnb Yif1b Prr16 Pde8a Sap130 Opn4 Tm4sf20 Grin2a Simc1 Ssc5d
Pcdh12 Swt1 Pglyrp1 C1ql4 Dlx6 Penk Pcgf6 Fa2h Mmp16 Oscar Bicra Foxj3 Fli1 Rbm33 Ryr1 Ggh Dap Gnb5 Gtpbp2 Onecut1 Rcc2 Reep6 Ppa2 Pwp2 Comtd1
Znrf3 Pcm1 Ptgds Ndufa12 Fbxl19 Sycp2 Fam227b Uxs1 Sntg1 Arl8b Trmt112 Sorbs2 Snap91 Malsu1 P2ry12 Itpa Htr2a Rpl37rt Hgs Cep350 Leng9 Prrc2c Shld2 Gng13 Fbxl22
Fbxo25 Steap3 Cd300lb Pabpc1l Rps19bp1 Selp Ankrd12 Mmrn1 Gas2l3 Mtcl2 Neto2 Zmiz1 Shank2 Scaper Spryd3 Ppp1r1b Shisa7 Ppic S100a11 H2bc14 Hivep1 Csmd1 Ptn Phf21b Syp
Cdh12 Dnajc4 Il16 Eif3k Grin2b Bdp1 Cacng3 Cd79a Cisd3 Fam50a Ppbp Cebpd Ptger1 Barhl1 Asxl3 Selplg Prr36 Gadd45gip1 Trpv4 Bnip5 Tmprss11d Uqcrb Gsdma2 Hspa1l Btbd1
Fat3 Zkscan3 Ndufb8 Pdgfa Asap2 Cd300lf Il33 Slc35a1 Gde1 Nuak1 Gpr75 Hoxb6 Flt1 Gpr162 Rev1 Lama4 Vps25 Alas1 Coro6 Adamts3 Xkrx Pclo Nmrk1 Actb Rab5if
Polr2i Atad2 Pik3c2a Bola3 Polq Rnf43 Gamt Dcakd Uba52 Slc35g2 Rnf111 Zdbf2 Syn1 Sap25 Mki67 Gli3 Cd248 Glcci1 Ccr10 Hpcal1 Rad52 Map1b Snai2 Mrpl34 Baz2b
Zeb1 Tmsb10 mt-Nd4l Eif5b Stk3 Golgb1 Ubn2 C2cd4d Dnttip2 Tma7 Npas3 Ccdc141 Tcf7 Adnp N4bp2l2 Tfg Smad4 Bsn Bhlha15 Lcp2 Fign Gnai2 Adgrl4 Notum Rpl10a
Gabrb1 Pxk Igsf9b Creg1 Thpo Chordc1 Cecr2 Rab7b Snx3 Slc22a8 Cntln Tjp3 Ccn3 Zfyve1 Tzmp1 Pam Hykk Klf12 Sptbn1 Ccdc171 E2f8 Plekhn1 Diaph3 Mcidas Trnp1
Ctxn3 Csnk2b Khnyn Tent2 Snapc3 Ankrd17 Col8a1 Dcc Podxl Sgcd Tm2d1 Dapk3 Setdb2 Fam89b Pou4f1 Sh3pxd2b Pou6f2 Acot1
